Organism: Homo sapiens
Source: Harmonizome dataset LINCS L1000 CMAP Chemical Perturbation Consensus Signatures
Set type: small molecule perturbation
Association: gene-small molecule associations by differential expression of gene following small molecule perturbation
Measurement: gene expression by L1000 assay

Increased expression (206):
CRIP1, DOCK1, CD52, PLP2, LRP5L, CD9, PTPRF, CLDN4, FAM114A1, FAT1, SPHK1, SMARCA1, GCFC2, FHOD1, NLRP1, MSX1, FZD7, GGA2, BACE2, TCEAL9, PSD3, SETMAR, PIK3IP1, RNFT2, LAMA1,
MAGI2, ACTR3B, SH2D1A, SULT1A2, MAPK8IP3, CIAO3, KLHL23, PHKA1, ADAM22, RPGRIP1L, RBM28, FYN, LOC155060, ARNT2, SDC2, HOMER1, IQCK, ATP6V0A4, DGKD, TCF7L1, ITPR1, STK32B, VEGFA, RAB31, NAV2,
NFE2L3, GALNT7, MREG, NDUFB2, ARL5A, IGFBP7, CIB1, NRN1, FHL3, KLF9, POGLUT2, SULT1A1, CRY1, SSX1, CSNK1D, HS3ST1, RAMP1, IFT56, HOXB9, NINL, SNX13, SAP30, ERCC3, TSN, REPS1,
LDLRAD4, RASA2, KAZALD1, EYA1, ZNF37BP, CCNT2, RBFOX2, SYCP2, ANKH, ARHGAP12, CD28, TPST2, CD3E, UCKL1, STK39, SDR39U1, IGF2BP3, PCGF2, GNG4, LZTFL1, STX2, ZNF248, PIK3C3, SOX11, TERF2,
PRMT8, SCARB2, MED17, NUP205, IKBKE, MORC4, HTRA1, MAP3K6, STK26, HEMK2, CYBRD1, RPL34, GORASP1, UTP18, MTUS1, ADAM8, NDFIP1, ZNF12, ANKRD49, PRKAG2, TMC5, PHYH, EZH2, SORCS3, CD3D,
PACRG, TRDMT1, LIMCH1, TRIM2, RO60, FOXD1, ITK, CLTA, BZW1, PAPPA2, NEIL1, PPP1R2, SLC26A10P, PRDM13, COL1A1, METTL17, DYNC2I1, ABCB7, APOBEC1, E2F6, PAXBP1, RCOR3, ARIH2, GALNT12, DLG1,
KCTD5, CEP290, UBL3, TMEM231, FGFR1, ATP6V1F, TMEM100, POFUT2, DNAJC10, PPFIBP2, HIP1R, TIMP3, STX4, TRAF5, TMEM43, ODAM, CALU, TFAP2B, PRPF39, RALGDS, MMP16, NIP7, FERMT2, SORBS2, PLOD2,
CLEC16A, GRIA2, CD34, PMP22, FPGS, CACNG1, TRADD, TOM1L1, CA8, RPL3L, UAP1, TRIM31, CIAO2B, BMPR1A, NONO, HGSNAT, DDX47, SH3TC1, VIM, ARMCX6, ART3, SMARCD3, SFXN3, SLC29A2, VPS54,
TGFA, ACOX2, PRELID3B, DRC9, NKAPD1, PXDC1

Decreased expression (279):
SLAMF7, ONECUT1, ACRV1, TCP11, TSBP1, SOX3, SERPINB10, CSNK1G1, PNOC, TMEM53, LIMK2, ASRGL1, PTGS1, ADGRE3, SLC13A4, ACTL7A, MYDGF, REXO5, SLC13A3, BAHD1, SLC22A8, CACNA2D3, GLYAT, AKAP3, NXF3,
SLC17A6, CCNA1, PRND, MSRA, SRY, KCNAB2, STOM, PADI3, PRKACA, KCNMB2, P2RX1, PDHA2, ADCYAP1, ADAM29, SCAMP2, SPON1, MCF2, KDM4A, AOX1, HOXD1, TBC1D29P, GFRA4, AUNIP, EHD4, NAT8B,
ATG3, ENTREP2, SNCG, FUT1, GFRA3, SMCP, ASPA, FHOD3, TRAPPC6A, MMP17, BCAT2, DPYS, CLDN11, UBE2D2, TASL, SSNA1, TADA2A, TNFRSF17, DKKL1, CRHBP, BRDT, CLDN16, CDK5R2, OVGP1, SLC22A6,
TLL2, PLEK, SOX17, EMX1, MATK, BMP15, LMTK2, OR2S2, PHF24, CSF3, ALAD, CCNG1, ASF1B, GLS2, ADAM20, CBX2, NECTIN1, MAML1, CXCR2, TRPC6, NSD1, CALCB, CSDC2, KLK6, TUBG1,
ASCC3, PLXNC1, FDXR, TMEM35A, NR1H2, VENTX, CSTF3, PIK3CG, SLC17A3, SLC19A4P, HSPA2, USP32, GIPR, CYP17A1, CD47, OR2H1, ACTL6B, MISP, SERPINA5, NPR1, SLC17A1, CATSPERZ, KLK7, BBOX1, ORC1,
SP4, PTH1R, C21orf91, CDH3, ZPBP, ADIRF, FBXW11, SLC2A5, PTGER4, CALB2, MC4R, PRDM1, NPHS2, SCN10A, TARS2, POU5F1B, HECW1, SLC22A14, HEATR6, CALY, RPS27L, ETV7, DPPA4, GAD2, GP9,
FTCD, PRR34, MRTFA, CALB1, RAP2B, LRRC8D, GJA3, CASR, HSD17B8, LILRA4, ARPC2, NR6A1, LILRA3, RALB, RPS14P3, PEX5L, MME, CPT2, CRP, RAD51, CLDN1, MEST, IL18BP, TP53TG1, BAK1,
UBE2J1, IL6R, PCDHA6, GATM, SIL1, VRK3, PRRG3, IFIT3, ILRUN, ZER1, UMOD, SPDEF, DNAAF8, OR1D2, XPNPEP2, CFAP70, SLC6A12, FMO1, ANXA3, TTC1, HCN2, SLC24A2, CYP11A1, LMAN2, TMEM176B,
BMPR2, NQO2, ARHGAP28, SH3GL3, UPK3B, SLC7A8, SLC12A1, OIP5, TAF2, BTN2A3P, NDOR1, PACC1, TAAR5, TMED9, ADAR, ALLC, CDKL2, TMSB4Y, PGK2, INCENP, KPNA2, VAV3, ODF1, EBI3, ANKRD53,
HEYL, HSPA12A, RUNX1T1, MYO16, ADRB2, HAO2, STXBP5L, UBQLN3, SPAM1, CADPS, ACTB, GAS8-AS1, BLK, HSP90AB1, ISOC2, KHDRBS2, PIM2, RPL3, SLC6A13, FAT2, ERBB4, NRG1, ACAA2, G6PC1, PPP2CA,
ESRRA, AOC1, TRH, CCKBR, MOGAT2, MUC16, SLC48A1, PLEKHA4, APOL6, PARM1, PHLDA3, CDC42EP4, CETN1, WNK1, PRKCG, OXT, AEN, USP2, KMT2D, PLPPR4, NEFH, NOCT, GTPBP3, CHRNG, TRIM37,
GRM2, CARD8, APH1B, CPTP

Gene set: BRD-K18000429
